Set: clozapine-416
Species: Homo sapiens
Database: Harmonizome dataset CMAP Signatures of Differentially Expressed Genes for Small Molecules
Set type: small molecule perturbation
Association: gene-small molecule associations by differential expression of gene following small molecule perturbation
Measurement: gene expression by microarray

Increased expression (99):
NKIRAS2, SNX6, ARVCF, UBE3A, GRIP2, TINAGL1, ARSF, CYP3A5, BMPR2, GAN, SOS2, CANX, LZTS1, TRAC, PWP2, TCEAL1, SAP18, FLJ11292, SMARCD1, CCNP, NDN, IRX4, POP1, MPPE1, VIM,
NID2, SLC30A1, ITPR2, IFIT2, PLEC, SEZ6L, AVPR1B, VRK3, TNFSF8, OAS3, LIAS, SOD2, FGF18, PLCXD1, FOLR2, ZNF408, PHEX, OAS2, RRBP1, SURF2, GLS, SOX21, ADISSP, ENOX2, RHO,
NNAT, ASIC3, SHC1, DLEC1, PCDH7, SUGP2, RRAS, ZMIZ2, TYMP, CORO1B, EPOR, CBFA2T2, NADK, SHFL, LENEP, UBE2I, GDF11, ANKRD12, CHAC1, PDCD2, RRP12, WIZ, RECQL5, PDLIM7, ARAP3,
TMPRSS2, ENG, BNIP1, SLC25A28, NF2, CLCN7, FAM153A, DGCR11, ACTA2, NRGN, CHAF1A, RUNDC3A, PHF20, FN1, GINS3, HPS1, HOXB7, POFUT2, KLHL3, PLEKHG3, DUS2, PIN1, RAB8B, TP53TG1

Decreased expression (95):
AAAS, ATP7B, PITPNM1, CDC42BPB, CROCCP2, WT1-AS, SCIN, SCUBE2, SMG1, TRAF5, TLR5, TMEM8B, CHKB, SPINK5, CDK5RAP2, CLDN14, CTLA4, IL15RA, TMEM168, OR2H1, OR2S2, NIP7, ZNF195, NMNAT2, DAPP1,
FAABTP, MEFV, HPSE, TANC2, CD300C, A4GNT, GREB1L, ZSCAN9, SLC24A2, CTAGE9, LSM14B, ECE2, WNT1, CAMKV, ZNF33B, FSCN3, GPALPP1, SLC66A2, DYSF, EPM2AIP1, TENT5C, MAGEB2, LRRC20, LGMN, SYNDIG1,
CCL16, AMDHD2, GABRB2, RAI14, LYRM2, GSTCD, HAND1, ZNF35, CLN6, ZNF432, CLPB, IGF2BP2, MAD2L1BP, CENPO, MC1R, N4BP3, MNT, SREK1IP1, APOC4, GTF2H3, FTCD, DGKD, WDR76, GLB1L, HOXB1,
DSCAM, IFI30, CRMP1, ZNF189, SOD3, SGK2, GLRA2, IRS4, POLD4, PDZD7, KIR2DL5A, CPTP, H2AC13, SEC61A2, OR7A17, TVP23B, FGF16, APEX2, CYP2B7P, CFAP70
